ERO1L OE human GSE40601 sample 2348
Homo sapiens, Enrichr library Gene Perturbations from GEO

Study: GSE40601
Set type: genes differentially expressed after knockdown, knockout, mutation or overexpression of the named gene
Resource: http://www.ncbi.nlm.nih.gov/geo/

Up-regulated or higher (327):
SSTR5-AS1, MOG, SP140L, XYLT1, SNORD115-32, TMLHE-AS1, ARHGEF5, FKBP2, IRAG1, GAFA3, TMED10, SEC61B, SLC1A4, TMCO2, HSPA1L, GPR3, OR51F1, MPEG1, MFAP5, BHLHA15, DEFB110, IFNA10, KISS1, DNAJC3, TMEM229B,
CXorf58, PTPRZ1, LINC00951, LINC01561, SURF4, C6orf58, ANXA6, DKKL1, CGAS, IGHG1, FBXO16, SPIC, DCT, MNDA, TKTL2, SND1, DBF4, GAST, GK2, MLEC, OR10A3, LOC254028, SLC7A11, OR52N2, CGB7,
CACNG3, OVCH1, REDIC1, USO1, SNORD116-14, COPE, PSKH2, HTN3, S100A1, KRT34, ICAM4, ERO1B, CXCR5, MMP16, FAP, TMEM39A, GMPPA, SNORD116-21, SNORD115-25, CHRNA7, UMODL1, ZCCHC13, ALG2, OR4F17, CALHM5,
HLA-DRA, CXCR1, CGB3, ID3, OSTC, MSL3B, CRH, AURKAIP1, MIR99B, IVL, VN1R4, PCDHA5, TEX101, PDIA5, CDRT4, HSPA13, CTSF, HERPUD1, CREB3L2, SKIC2, RFPL2, LINC00693, TRIML2, SLC17A8, CATSPER2P1,
PDIA4, STT3A, FOLH1, SPMIP3, LOC100129572, OR51A4, HP, CFHR3, LOC100130872, OR9K2, OR1A2, NPVF, STX5, HLA-DPB1, KIAA1210, LOC100034248, NANS, DDR1, RWDD2A, BIN1, F9, OR4F13P, ERC1, PKD1L3, LIPK,
OR7E19P, OR5B2, GIMAP7, NBPF19, SNORA70B, SPRR3, LOC100129434, ARMCX3, MACC1, CANX, MPIG6B, XBP1, SMIM14, PDIA6, TEX35, CDCP2, PREB, LOC151174, SLC6A9, OLAH, HSPA5, FLJ13744, TRIM5, CCDC26, RHOH,
F2RL2, DIRC1, AQP4-AS1, SMYD1, PTK6, LDHAL6B, MS4A6A, SPATA25, ARR3, ZNF578, FKBP11, XCL1, OR5D18, SDF2L1, TIPE3, PDIA3P1, ZNF660, FLJ25715, CD300LD-AS1, GPR150, CHST4, P2RY12, SPNS1, ST14, OR5M1,
HTR3D, METTL24, TMED7, TMEM270, SFTPC, STEAP4, AMIGO3, ERO1A, CA5BP1, FNDC7, STEAP1B, SSR1, CCDC27, NPY5R, AKR1B10, TRPM8, SEC24D, KRT76, TEKT1, DNAJB9, OR10K1, OR52A1, POTEH, EIF2AK3, NOXRED1,
IGLJ3, RBMY1A1, HEPHL1, SRPX2, SSR2, FLJ32742, TDO2, SEC61A1, BCO1, CYP4A11, PCDHA13, EAF2, P4HB, SCG3, TAL1, CST1, PWAR6, RSPH10B, PTPN22, PDZD9, UGDH, TMEM214, PYCR1, NUCB2, BTF3P11,
HSP90B1, FOXR2, KRTAP21-2, FCRL4, SNORD114-3, CITED4, TPH1, DERL3, SLC33A1, TCL6, SPCS3, FICD, OR7A10, CBLN4, CD300LG, KRTAP6-2, LOC100127886, LINC01356, CDK2AP2, OR7E24, MCEE, FKBP6, SYVN1, SPACA5B, GH1,
ST8SIA4, DNAJB11, FAM180A, PCOTH, BATF, PRDM9, ERG, SPRR2F, ALPG, GABRA3, FLJ43315, PDIA3, SND1-IT1, QPCTL, LOC100507388, FBXO43, VCX, SSR3, SPDYE6, GSTA3, MANF, HYOU1, POTEC, SLFN11, POM121L4P,
OR1S2, OR14C36, MIR125A, CALR, KIF27, SELENOS, SLC4A10, ADAM5, OR5B3, LRRIQ3, OR10W1, SLC6A14, OR5D16, PAGE2, PLA1A, LOC100128175, FAM153B, GKN2, RNU4-2, IRF7, SNORD115-2, FAM230C, PLPP5, TMPRSS11E, LYSMD3,
SNORD115-44, DDIT3, CHPF, ITPRID1, COG3, ADGRG4, LINC00216, DNAJC10, CDH12, PPIB, OTP, S100A7P3, TAFA1, C1QTNF9, ZNF443, IFNL3, LILRB2, PPY2P, OR56A3, STRC, TMED10P1, MYDGF, CRELD2, DPPA3, FLJ44896,
SNORD115-43, PAGE3

Down-regulated or lower (273):
ACSM2A, ADAM2, ADGRF2P, AGAP12P, AGAP9, AGBL4, ALAS2, ANKRD20A1, ANKRD20A2P, ANKRD20A5P, AOPEP, AOX1, AP3B2, ASMTL-AS1, ATG4B, ATP5MGL, BAGE4, BCORP1, BFSP1, BIVM, C10orf67, C5orf47, C8orf44, CATSPER2, CCDC158,
CCDC63, CCDC83, CCR3, CDK11B, CDKL2, CEBPE, CHRM3, CLCA4, CLDN20, CLDN6, CLIC2, CNR2, COL6A5, COX7B, CR1L, CRIPAK, CRISP3, CSAG1, CSN1S1, CST9, CXCL10, CYP24A1, CYP3A4, CYP4Z1, DAAM2,
DAZ2, DDX12P, DEFB128, DNAAF6, DNAJA1P5, DNAPTP3, DPPA4, DPY19L2, DUSP5P1, EBI3, ELOVL2-AS1, ENHO, ENPP6, FAM153CP, FAM209B, FAM95B1, FBXL14, FGF13, FIGNL2, FLJ44874, GAFA2, GALP, GIMAP4, GKAP1, GOLGA6B,
GOLGA6L6, GPATCH3, GUSBP9, HACD4, HEXA-AS1, HGC6.3, HLA-E, HPD, HSD3B2, HYLS1, IAPP, IFIT1, IFNB1, IFNE, IFNG, KRT9, KRTAP13-1, KRTAP20-1, KRTAP4-8, KRTAP9-1, LAMB3, LCE4A, LINC00299, LINC00314, LINC00470,
LINC01124, LINC02877, LIX1, LOC100129884, LOC100132005, LOC100132099, LOC100288974, LOC100506990, LOC157740, LOC401320, LOC51145, LOC645188, LRRC37A3, LYPLA2, MAGEB1, MASP1, MC5R, MGAT4C, MGC40069, MIR103A1, MIR132, MIR133A1, MIR153-1, MIR154, MIR192,
MIR208A, MIR32, MIR519B, MIRLET7C, MIRLET7F1, MMP8, MRGPRD, MSR1, MSTN, NANOGNB, NBPF6, NDP, NEUROD6, NLRC4, OBP2A, OBP2B, OCLM, OR10H2, OR11H6, OR1N1, OR1S1, OR2A12, OR2A4, OR2M3, OR4A47,
OR4F15, OR51B4, OR52A4P, OR52B6, OR52K1, OR5T3, OR6C1, OR6C68, OR7E5P, OR8B2, OR8U3, ORM1, OVOL1, OVOS2P, PBOV1, PCAT4, PCDH19, PCDHA10, PCDHA11, PCDHA12, PCDHA4, PCID2, PDE6C, PDHA2, PGM2L1,
PI4KAP1, PIWIL3, PIWIL4, PKD1L1-AS1, PMCHL2, PMS2P9, POM121L8P, POTEA, POTEG, POTEM, PPT2, RABGGTB, RABL2A, RAP1B, RASSF9, RLBP1, RNU1-28P, RNU5D-1, RPGRIP1, RPL23P8, RTP2, SHOC1, SKAP1, SLC16A12, SLC24A2,
SLC25A51P1, SLC9B1, SMCO2, SMG8, SMIM45, SNORA16B, SNORA2A, SNORA36A, SNORA54, SNORD102, SNORD103B, SNORD116-1, SNORD116-2, SNORD116-4, SNORD1B, SNORD54, SNORD56B, SNORD59A, SNORD59B, SNORD61, SNORD73A, SNTG2, SNX29P2, SNX31, SPANXA2-OT1,
SPANXN5, SPATA31C1, SPATA31F2P, SPDYE7P, SPRR2D, SRY, ST18, STAG3L2, STARD7-AS1, STATH, SULT1B1, SULT4A1, SYNC, TAGLN, TAS2R13, TAS2R19, TAS2R8, TBC1D3H, TBC1D8B, TEKT3, TEX26, TMEM100, TNFSF4, TPTE2, TRGV5,
TRIM23, TRPC7, TTTY8B, TYW1, UBTFL1, UTS2B, VTRNA1-1, WASHC2C, WFDC8, XCL2, ZBTB1, ZEB2, ZKSCAN7, ZNF20, ZNF407-AS1, ZNF514, ZNF701, ZNF705A, ZNF804A, ZNF844, ZNF860, ZPBP2, ZSCAN9
